Organism: Homo sapiens
Source: Enrichr library LINCS L1000 CRISPR KO Consensus Sigs
Set type: genes differentially expressed after knockdown, knockout, mutation or overexpression of the named gene
Resource: https://maayanlab.cloud/sigcom-lincs/#/Download

Up-regulated or higher (246):
ABCG2, ADO, AK4, AKAP12, AKR1B10, AMDHD2, ANOS1, ANXA1, APOO, AQP4, ARF3, ARL1, ARMCX6, ARPC5, ATF3, ATOX1, ATP5F1C, ATRAID, BAALC, BBOF1, BBOX1, BCAT1, BEX4, BST2, BTG3,
C1QBP, C3, CA2, CCDC6, CCK, CCNG1, CCT2, CCT4, CD59, CDC42, CDH2, CDKN1A, CETN2, CHI3L2, CHMP1B, CHP1, CIB1, CLDN10, COG7, COQ10B, COX4I1, COX7A2L, CRABP1, CREM, CRIPT,
CRK, CSTA, CSTB, CTSS, CXCL8, CYP24A1, DAZAP2, DDX3Y, DEFB1, DHRS9, DIO2, DMAC2L, DNAJB4, DNAJB9, DOK5, DRC9, DTNA, EDN3, EFHD1, EIF1AY, EIF3H, EPAS1, ERP44, ETNK1, EYA2,
FABP7, FAM107A, FCGBP, FGG, FN1, FOXG1, FTH1, FXYD5, GABRP, GDI2, GLIPR1, GNA13, GOLGA7, GOLT1B, GPR137B, GPX1, GRAMD2B, HERC5, HERC6, HEY1, HNMT, HOMER1, HOPX, HSPA1A, HSPD1,
IER5, IFI27, IFI44, IFI44L, IFIT1, IFIT3, IFNGR1, IFT52, IL15, IL1R2, IQCK, ISG15, ISG20, KCNJ16, KDM5D, KLF2, KMO, KRT13, KRT7, KRT81, KYNU, LAGE3, LAMP3, LEPROT, LITAF,
LMBRD1, LMO2, LY6H, LY96, LYN, LZTFL1, MAFF, MAGEA3, MAGEA6, MAL, MBOAT7, MGAT4A, MICB, MLF1, MRPL18, MRPL33, MT1E, MT1F, MT1G, MT1H, MT1HL1, MT1M, MT1X, MT2A, MUC5AC,
MYBPC1, MYNN, NCOA4, NDUFB5, NEU1, NME5, NMI, NRCAM, NXT2, OAS2, OSTM1, OXTR, PADI2, PAPSS2, PDE4B, PDE8B, PDK4, PEG3, PI3, PIK3C3, PIPOX, PLAC8, PLPBP, PLSCR1, PMAIP1,
PNO1, PON2, PPIF, PRKCH, PRKCQ, PROM1, PSMB8, PSMB9, PTGER4, PTHLH, PTX3, RAB21, RAB8B, RAP1B, RARRES1, REEP5, RIPK2, RMDN3, RNASET2, RND1, RNF167, RNF19A, RPL15, RPS27L, RPS4Y1,
RTP4, S100A10, S100A7, S100P, SAT1, SELE, SERPINA3, SF3B5, SGK1, SLC12A1, SLC16A4, SLC17A5, SLC22A4, SLC29A3, SLC4A4, SLPI, SNX3, SP110, SPINK2, SPRR3, SRGN, STAR, STX12, TAGLN2, TENT5A,
TFPI, TFRC, TIMM22, TM4SF1, TMEM100, TMEM242, TMEM59, TMOD1, TNFAIP3, TNFSF10, TNNT1, TOX, TSPAN31, UCHL1, UCP2, UGT2B28, UPK1B, VAMP8, WWTR1, YPEL5, ZG16

Down-regulated or lower (244):
ABCA2, ABCB6, ACAD8, ACADVL, ACIN1, ACSL1, ACSL5, ACTN4, AEBP1, AGTR1, AKAP8L, AKT1, ANGPTL2, ANKRD10, APOD, ARID1A, ASNS, ATP2A3, AVL9, AZGP1, BCR, BGN, BICD2, C1R, CASP2,
CCL19, CCN1, CCNL2, CCP110, CD209, CD320, CDC20, CDC25B, CDH11, CDK5RAP3, CEACAM6, CELSR1, CENPT, CERK, CHAC1, CILP, CIT, CKB, CLIP2, CLK2, COL16A1, COL6A2, COL6A3, COLEC12, COMP,
CPA3, CPB1, CRISP3, CRISPLD2, CTBP2, CTSK, CUEDC1, CXCL14, CYFIP2, DCLK1, DCN, DDAH1, DDX3X, DEGS1, DGCR2, DGCR8, DMXL2, DNMT1, DVL1, DYNC1H1, ECM1, EDRF1, EGR3, EIF2AK1, EIF3B,
EIF4G3, EIF4H, ELN, ENAH, ENPP2, EPB41L4B, ERBB3, ESR1, ESRP2, EXPH5, FADS2, FAM3C, FAP, FASN, FBLN1, FBLN2, FCER1A, FSTL1, FUBP1, G0S2, GABBR1, GATA2, GOLIM4, GPSM2, GRAMD4,
GREM1, GRIA2, GSE1, HMGB1, HNRNPA0, HNRNPH1, HNRNPH3, HNRNPR, HOOK2, HOXB6, HOXC6, IGFBP5, IGFBP6, IGHMBP2, IKZF1, INTS1, IPO9, IRS1, JCHAIN, KANK2, KDM6A, KIAA0930, KLF13, KPNB1, LEF1,
LGR5, LMNB2, LOXL1, LRRC15, LSM5, LSR, LUC7L3, MAD1L1, MAP7, MAZ, MCF2L, MCOLN1, MFAP2, MICAL3, MICU2, MMP2, MPRIP, MTA1, MYH11, NAPA, NAV2, NBEAL2, NBPF10, NCOA2, NCOR2,
NEO1, NFATC3, NINL, NKTR, NOTCH2, NUMA1, OGT, PAFAH1B1, PAXIP1, PCOLCE, PDGFRB, PDZRN3, PER3, PGGHG, PIAS3, PILRB, PIN1, PLA1A, PLEC, PLXNB2, PLXNC1, PNN, PPP3CA, PRDX2, PRG2,
PRKD2, PRKDC, PRPF3, PRRC2A, PRUNE2, PTCH1, PTPN13, RAB25, RBM10, RBM26, RCAN1, RCAN2, REC8, RNF43, RPA1, RPL10, RXRA, SCGB1D2, SEMA3C, SEMA4D, SERINC5, SFRP4, SIRT3, SLC16A6, SLC20A1,
SLC29A1, SLC37A4, SLC39A6, SLC4A2, SLC7A1, SLCO4A1, SLTM, SMC1A, SNRNP200, SON, SPG11, SRSF11, STK38, SUN1, TAGLN, TARDBP, TBC1D16, TCFL5, TCN1, TECR, TFF3, TGFB1, THY1, TIMP3, TM7SF2,
TMEM131, TMEM158, TOB2, TOP2A, TPSAB1, TPSB2, TTC39A, TUBB3, TUBB4B, TXLNA, UBA1, UCKL1, UPF3B, USP7, WLS, ZC3H11A, ZDHHC11, ZFP36L1, ZZEF1

Set: ADAM17
